SRF KO MOUSE GSE1948 CREEDSID GENE 1157 UP
Mus musculus (genes given as human orthologs), ChEA3 benchmark signatures

Content: genes that go up after a single transcription factor is knocked out, knocked down or overexpressed (GEO study)

Genes (297):
ACAA2, ACP6, ACTA1, ACTC1, ACTR10, ACTR2, ADPRH, AGO2, AHCYL1, AKAP12, AKR1A1, ALAS1, ANXA1, AP3B1, APOC1, ARHGDIB, ARIH2, ARPC2, ASNS, ASS1, ATF1, ATG2A, ATOX1, ATP1B3, ATP6V0C,
ATP6V1D, B2M, BASP1, BMP4, BTG2, CALM1, CALU, CAVIN1, CCNB2, CD74, CD81, CD9, CDK2AP2, CDKN1C, CHTOP, CHUK, CKAP4, CLDN4, CLIC4, CMTM7, CNN1, COL4A1, COMMD6, COX5B, COX6A1,
COX6B2, COX6C, CRCT1, CSNK1A1, CSRP1, CSTB, CTNNA1, CTSA, CTSB, CTSL, CXXC1, CYBA, CYC1, CYSTM1, DPM1, DPPA2, DUSP2, ECT2, EED, EEIG1, EFNA3, EGR1, EGR2, EI24, EIF1,
EIF2S1, EIF2S2, EIF4A2, EIF4E2, ELOVL5, ELOVL6, EMP1, ENG, EPN1, ESD, ETFA, ETV4, F2R, F2RL1, F3, FCF1, FDFT1, FERMT2, FKBP2, FOLR1, FRRS1, FSCN1, FTH1, FYRD1, G3BP2,
GADD45A, GH1, GJA1, GLMP, GLUD1, GM2A, GNAI3, GOLM1, GPD2, GRN, GSTP1, H1-0, H2AX, H2BC4, H3-3B, H3C11, HBEGF, HCK, HDAC6, HERC4, HIF1A, HIGD2A, HK1, HMGCS1, HSD17B11,
HSPA4, HSPA5, HTRA1, ID2, IGFBP6, IPO5, ISG15, ITGA6, ITPA, JADE1, JARID2, KDELR3, KDM3A, KIF22, KLF4, KLF5, KLF9, KPNA2, KPNB1, KRT17, KRT19, LAPTM5, LTBP4, MARCHF5, MARCHF6,
MAX, MDH2, MFGE8, MKRN1, MORF4L1, MPDU1, MRAS, MRPL4, MRPL51, MRPS14, MRPS26, MTF2, NAPSA, NCKAP1, NDFIP1, NDUFA8, NDUFB5, NDUFB8, NDUFB9, NDUFS1, NDUFS5, NDUFV1, NHERF1, NID2, NOCT,
NOP56, NPPB, NR0B1, NRAP, PABPC1, PAK1IP1, PARP1, PCOLCE, PDGFA, PERP, PGK1, PHLDA2, PIGQ, PIP5K1A, PKP4, PLA2G7, PLAUR, PLK2, PLXNA3, PNP, POLR2F, PPIC, PPM1A, PPP1R15B, PPP2R5A,
PRKAR1A, PRNP, PROS1, PRPF8, PSMA3, PSMB2, PSMC2, PSMC6, PSMD4, PTBP3, PTMA, PTMS, PTP4A2, QARS, RAB9A, RAC1, RAD21, RBBP7, RBPJ, RBX1, RNF149, RNF181, RNF7, RPL21, RPL22L1,
RPL3, RPL39L, RPL7, RPS15A, RPS4XP3, RSRP1, S100A6, SCT, SDHB, SEC61G, SEM1, SEMA4B, SENP3, SERINC3, SFN, SLC12A2, SLC20A1, SLC25A20, SLC25A39, SLC35B1, SLC39A4, SLC44A1, SLC4A7, SLC6A8, SLC7A7,
SMAD7, SMC4, SOCS2, SOX2, SP1, SP3, SPARC, SPP1, SPTLC2, SQLE, SQSTM1, SRP14, SRSF5, SSR2, SUN1, SUN2, TAGLN, TBX3, TFCP2L1, THRSP, TIMM13, TIMP1, TM9SF2, TMED10, TMEM131,
TMEM37, TMOD3, TOB1, TPP1, TUFT1, TXNRD1, UBC, UBE2L3, UBL3, UPP1, UQCRB, USP4, USP48, UTF1, VAMP8, VCL, YWHAZ, ZFP36L1, ZFP42, ZIC3, ZMAT3, ZMIZ2
